Organism: Homo sapiens
Source: Harmonizome dataset LINCS L1000 CMAP CRISPR Knockout Consensus Signatures
Set type: gene perturbation
Association: gene-gene associations by differential expression of gene A following perturbation of gene B
Measurement: gene expression by L1000 assay

Increased expression (250):
SSBP2, RPS4Y1, EIF1AY, KDM5D, NES, DDX3Y, DCLK1, BEX1, VAMP1, LSM5, TIMM22, SPRED2, RTN2, ARPP19, USP9Y, SCGB2A2, SCAF4, MATN2, PTGER4, MPPED2, PDGFD, TNC, TFPI2, ZBTB20, FBXO11,
RUFY2, TXLNA, CSAD, MAB21L1, CPM, GUSBP3, JCHAIN, VEGFA, ADGRL2, CYP4B1, POLR3G, RGS5, VCL, BTK, NOTCH2NLA, SCGB1D2, NPY1R, LUM, ZBTB10, ARHGAP29, ITM2A, OPN3, NEFH, NANOG, SLC39A6,
RSRP1, NBEA, CELF2, KCNAB1, RCAN1, PMP22, PLAAT3, RTN1, GBE1, CNN3, UCHL1, SACS, AGTR1, CSF2RB, FGG, IGFBP5, ATP8A1, PEG10, TUBB2B, RND3, SNX1, THSD7A, LITAF, NETO2, EEF1A2,
RHOBTB1, ATP1A2, NID1, KLHL41, PFDN4, ATP6V1D, SLC5A6, GAL, CXCL13, ABCB1, PCLAF, RET, ZNF721, OLFM1, JARID2, GTF2H2B, TTN, EPB41L3, PTGS2, NAV2, ZMYND8, PLK2, TNIK, WDR7, CTSA,
SPRY2, IFI6, NAMPT, LGALS3BP, KDM3A, LONP2, NOVA1, TGFBR3, SOX11, PPM1B, FGF13, MBNL2, STK26, APOD, DUSP5, MCAM, ZEB2, BCHE, CITED1, TENT5A, ENTPD4, PLIN2, PHLDA2, GOLGA8H, PITX3,
MYBPC1, SRPX, FCF1, CCZ1B, DST, AZGP1, PHF20, GOLGA8A, ARMCX3, ISL1, TSC22D2, ACTA1, HMGN5, POU2F1, IFI27, PDLIM3, AUTS2, SEMA6A, EYA1, RPS6KA5, RABGGTB, HNRNPA1, ADAMTS3, CTSC, FRY,
PLAT, DNMT3B, CREB5, KBTBD11, TTTY15, LIMCH1, ZNF160, DIP2A, PTP4A2, PBX1, CCN3, SPTBN1, COL6A2, PHACTR1, SMC5, PLA1A, RPL23AP32, PPP1R16B, SCN3A, DCT, FOXJ3, TLE4, AMMECR1, SYT11, NR2F2,
SWAP70, LUC7L3, NTRK2, PELI2, LIN28A, SYNM, EP300, HOXA5, RHOQ, COL4A5, PLA2G2A, PAX5, MYLIP, PLAGL1, ZNF83, ITGA7, GSPT2, ZNF654, NPIPB3, CKS2, CRP, NFASC, MAP3K8, EBLN2, PTHLH,
IFI44L, CYP1B1, GRIA2, INSM1, ANK2, ARMCX1, CCL23, PLOD2, NUP58, PRR11, RPL10, ARHGAP32, ATP8B1, CD69, SECISBP2L, ALCAM, RBM26, AGAP1, CEP170, SYT1, NAA40, LRRC37A3, RAB21, FNBP1, MTCL1,
ADAM23, TBX3, ITGA4, RPS6KA2, OGT, BEX3, MTMR9, SYBU, MAOA, LDB3, L1TD1, PBX3, CCL19, DMXL2, TUBB2A, ABCA1, GRK5, LYN, MRPS30, TPD52, POLR2J4, HSPA1A, EIF2AK3, ACSL1, HIRA

Decreased expression (250):
XIC, RNPS1, CEBPA, LTF, DSP, SMC1A, S100A8, SPRR1A, NFATC3, KLK10, PERP, KRT17, SPRR1B, S100A9, S100A2, CLTB, LCN2, IFRD2, KLK11, SLPI, MYBL2, POLR2I, IFITM3, FGFR3, SORL1,
KRT16, SPRR2B, IFITM1, ALDOA, AQP3, ZNF395, PALM, KRT6A, IFITM2, UPK1B, CYBA, SERPINB5, S100P, TGFB1, PLXNB2, EIF4EBP1, FOXC1, CLDN10, IL1RN, CSTB, TPM4, QPRT, MOXD1, RNASET2, PIEZO1,
MYCL, PAFAH1B3, BGN, ITM2C, C3, AURKB, RNASEH2A, RFC2, S100A12, S100A7, LYPD1, KLK8, PLK1, ITGA6, GPI, BIRC5, IDH2, PSMD8, FGFBP1, KRT14, GALNT3, ACTN4, OSBPL3, PI3, SPRR3,
RHCG, H1-0, P3H2, CD82, NUDT1, EMX2, SPINT2, KDM5C, INHBA, UQCRC1, MSLN, PFKL, PSMF1, CSNK2B, RAD23A, USF2, WASHC4, CD9, EPS8L2, NSMF, PRRC2A, KLK7, SST, RASSF7, GNB2,
ASH2L, FST, GP1BB, KLK6, LRRC15, POLD2, ARL3, SEC13, CSGALNACT1, IRF6, JPT2, PPP4C, PCSK1N, SEMA3F, TYRO3, SNRPB, TMBIM1, EIF3K, TIMM17B, ELN, STX10, CSTA, FARSA, IFI30, ESRP2,
KRT6B, PPP1R3C, SIM2, ILK, RAB5C, H1-10, RBM42, PRMT1, TADA3, SLC1A5, SAC3D1, SDC1, GIPC1, MAP7, COPE, CCR2, MICAL2, BBLN, PRKACA, TECR, RIPK4, IL1R2, FAM107A, RUVBL1, CTSV,
TWF2, IMPA2, TRIM29, RNASE6, ATP6V0D1, FXYD5, TXNIP, PLBD1, LTBP1, NBL1, PNPLA2, DSG3, FPR1, FERMT1, UBE2E3, COL10A1, CNPY3, LY6D, NHERF1, SPOCK2, CNN2, ITGB4, MTG1, AGPAT2, ETS2,
ID3, GJB1, GMDS, SPON1, PKP3, FZD6, TOR3A, GAS6, SLC2A5, BAALC, FOLR1, HMBS, STYXL1, PSMC3, NR1D2, SERPINB8, CAPNS1, CAPG, ARRB2, PTMS, CTSB, SIRT2, DMTN, PXMP2, SCEL,
HTRA1, ATP6V1F, INHBB, CASP1, SMOX, ITGAE, DAP, PIM1, COQ8A, AOPEP, FGGY, IVNS1ABP, KRT5, ADAM28, CNOT3, PSRC1, FBL, F2RL1, KLF5, FEZ1, ZBED5, PIH1D1, PDXK, YIF1A, FURIN,
COMP, RAB25, ALDH2, CD1C, DUSP9, EVI2A, SARS1, PGD, CCR5, COX6B1, PTGES2, KLHDC3, CEMIP, MET, SMCO4, TUBA4A, TNIP1, NT5DC2, PLEK2, GIT1, ERF, ATP6V0B, GLG1, PPIE, SH3BP1

Set: DPEP2
dipeptidase 2 (NCBI Entrez Gene Database, 64174)
Link: https://ncbi.nlm.nih.gov/gene/64174
